Organism: Mus musculus
Source: Enrichr library RNAseq Automatic GEO Signatures Mouse
Set type: genes differentially expressed between conditions of a GEO RNA-seq study

Up-regulated or higher (250):
4930523C07Rik, Abcc1, Abr, Acan, Ace, Ackr3, Acta2, Actg2, Actn1, Adamts15, Adamts2, Adamts5, Adamts1, Adamts9, Adamtsl4, Adarb1, AF529169, Aff3, Agtr2, Alcam, Angpt2, Angpt4, Angptl7, Antxr1, Aoc3, Apba1,
Arsi, Art4, Astn2, Baiap2, Bgn, Bmf, Bmp3, Bmx, Boc, Brinp1, C1qtnf2, C2cd2, Capn5, Ccbe1, Ccdc80, Ccn2, Cd34, Cdh18, Cdo1, Chd3, Chst2, Chst3, Chsy3, Cmklr1, Cnn1,
Col24a1, Col5a3, Col6a3, Colec10, Corin, Cpe, Cped1, Cspg4, Cthrc1, Cxcl12, Cyb561, D430019H16Rik, Dact3, Diras2, Dkk3, Dner, Ebf1, Ebf4, Ednra, Efnb2, Efs, Egfr, Eln, Enpp3, Epha1,
Ephb2, Ephb3, Fam131b, Fam13c, Fam184b, Fblim1, Fbln2, Fbln5, Fgfr1, Fhl1, Flna, Fmo1, Foxc1, Foxc2, Fst, Fstl1, Fstl3, Fzd1, Fzd2, Fzd7, Gabra2, Galnt16, Galnt17, Gask1a, Gclc,
Gdf10, Gem, Gfra2, Gkn3, Gli1, Glt8d2, Gpc6, Gria1, Grin3a, Gxylt2, Heyl, Hmgcs2, Hoxa3, Hoxb3, Htra1, Htra3, Iglon5, Il11ra1, Il17b, Il31ra, Irak2, Isl2, Islr, Itga9, Jag1,
Kank1, Kazald1, Kcnip3, Kif1a, Lgi2, Lgr6, Lhfpl2, Lmna, Lmod1, Lrig3, Lrp1b, Lrrc17, Ltbp1, Ltbp2, Map1b, Map2, Map6, Matn2, Mecom, Mfap2, Mfap4, Mfap5, Mical1, Mmp16, Mxra7,
Myh11, Nacad, Nacc2, Nfatc4, Nfix, Niban1, Nipal2, Nkx3-2, Nlgn3, Npy1r, Nt5e, Ntrk2, Ntrk3, Nuak1, Olfml2a, Olfml2b, P4ha3, Pamr1, Papss2, Pde3a, Pde9a, Pdgfc, Pdgfrl, Pdlim3, Penk,
Phactr1, Pi15, Pi16, Pkdcc, Pknox2, Plekhd1, Pls3, Ccn3, Pmepa1, Prdm6, Prss35, Psd, Ptch1, Rasd2, Rgs4, Rhoj, Rtl3, Samd14, Scara3, Scara5, Scg3, Scpep1, Scube3, Sdc1, Sdk1,
Septin5, Serpine1, Setbp1, Sfrp2, Shisa3, Shisa4, Slc1a4, Slc25a34, Slc44a2, Smoc1, Sntg2, Sod3, Sost, Specc1, Spon1, Srgap3, Srpx2, St3gal4, Stc1, Stmn4, Stx1a, Susd5, Synpo, Syt11, Syt15,
Tagln, Tbc1d9, Tbxa2r, Tgfb1i1, Thbd, Thbs3, Thsd7b, Tm4sf1, Tmem158, Tmem26, Tmem82, Tnfrsf11b, Tnn, Tpm2, Tppp3, Trim9, Tshz2, Tspan11, Tub, Twist2, Unc5c, Vcan, Vit, Wfikkn2

Down-regulated or lower (250):
Vnn1 Atf3 Gng2 Psmb10 Sbsn Tcf21 Wdr86 Socs2 Lrp13 Gucy1a1 Cftr Cldn15 Rorc Aldh4a1 Oxnad1 Sh3bp5 Gramd4 Irf8 Pfkfb3 Vegfc Fig4 C2 Pgam1 Ptgr3 Dusp6
Prxl2a Mbp Fgf9 Ezr Necab3 Pard6b Sack1b Rhox5 Msln Gca Ung Pim3 Parp10 Ier3 Clic3 Tec Lama3 Esam Krt14 Plekhb2 Bhlhe40 Tfpi Llgl2 Plekha6 2810025M15Rik
Ado Septin6 Myh7b Nabp1 Shmt1 Popdc3 Tst Dnajc6 Bex4 Rec8 Pxmp2 Prdx6 Enpep Ppip5k2 Ccdc85a Ano5 Arhgap18 Hmga2 Coq8a Tchh Plscr1 Cysltr1 Aldh5a1 Odc1 Ak4
Egfl6 Ca13 Sugct Retreg1 Tmem255a Cybrd1 Sox3 Cracdl Itga7 Cxadr Cyp27a1 Acaa2 Igfbpl1 Colq Bmp6 Adcyap1r1 Plscr2 G0s2 Bcam Fgfbp1 Nceh1 Rapgef3 Ncoa4 Kcnn3 Tuft1
Nr1h4 Ddx60 Plekha7 Znrf2 Eno1b Gm13237 Npr3 Col26a1 Prrg3 Chst4 Slc2a1 Golm1 Fads6 Hspa9 Map3k5 Suclg2 Wt1 Kcng2 Hspd1 Prr5 Ifih1 Fam110c Synm Shb Fhl2
Pkig Spry2 Bnc1 Plxnc1 Cavin2 Dctd Rem1 Cfap57 Abhd17c Atp6v0a4 Smpx Colec12 Mgst1 Zbtb8b Gyg1 Slc39a8 Mycn Vtcn1 Wnt4 Tm4sf5 Plekhh1 Rspo1 Myo5b Sh3bgrl2 Ckmt2
Gsta4 Mindy4b-ps Tceal6 Tmem88 Akr1b8 Fabp5 Wwc1 Il34 Svep1 Cish Ackr4 B3gnt7 Homer1 Stard5 Lpl Hopx Gsta3 Myzap Capn6 Lrrc1 Spint2 Msc Extl1 Sox5 Ppat
Rpp25 Gpihbp1 Nmnat3 Pdk1 Ablim3 Ankrd63 Fgl2 Mgll Ptgds Ahcyl Rtn4rl1 Sh3tc2 Itpka Nhsl3 Ggt5 Slc16a1 Spon2 Enpp4 Irx4 Cadm4 Gja1 Galk1 Manba Gpat3 Baiap2l1
Gnb3 Vamp5 Slc38a5 Slc26a3 Ly6h Sh3kbp1 Spata18 Mrap Mif Cadm1 Dpp4 Hsd11b1 Epn3 Gimap4 Lsp1 Gm8113 Kcnn2 Ddc Slc6a4 Mybpc2 Arhgap26 Shisa8 Aldh1a2 Adrb1 Kcnd2
Tnnt1 Chchd3 Sox6 Pals2 Casp6 Gm5855 Mmd Gal3st2 N4bp3 Gpr68 Mapkapk2 Papln Gm21013 Cyp4f39 Stk39 Rnf128 Lpar3 Rgs9bp AI661453 Rbpms2 Eepd1 Cmbl Erbb3 Arl4c Lrrfip2

Set: Second Field-Derived Vasculogenic Lymphatics GSE136750 1
Study: GSE136750
